Organism: Homo sapiens
Source: Harmonizome dataset CMAP Signatures of Differentially Expressed Genes for Small Molecules
Set type: small molecule perturbation
Association: gene-small molecule associations by differential expression of gene following small molecule perturbation
Measurement: gene expression by microarray

Increased expression (99):
ABAT, ACTR5, AGPAT3, AK1, AKAP8L, APOL2, ASPSCR1, ATP11A, AXIN1, BAHCC1, BAK1, BEST1, BICD1, CAMK4, CASP9, CDCP1, CLTA, CORT, CRISPLD2, CYP3A4, DDX6, DENND1C, DLG4, DNMBP, EEF2KMT,
FLJ42627, FUZ, GABRR2, GALNT10, GCAT, GPSM3, GPX2, GRIP2, GSDMD, HTATSF1, ICAM1, IDS, IFI6, IL1RAPL2, INPP5K, ITSN1, KAZN, KCNAB2, KCNK5, KLHL12, LAIR2, LILRB3, LOC730101, MAP2K7, MAP4K1,
MRNIP, MSL3, MZT2B, NCALD, NR2F2, NR4A3, PACS2, PLXNA1, PPFIBP2, PRAF2, PRKAG2, PSD3, PYGB, RABGAP1L, RAMP1, RARA, RASGRP2, REEP1, RNGTT, RPUSD2, RUNX1, SEMA4C, SH2D4A, SHOX2, SIRT5,
SLC30A5, SNCA, SRR, ST3GAL4, STXBP6, SULT1A2, TBX6, TFDP2, THBS4, TMC6, TRIM3, TRMT61A, TYMS, UBXN1, USP18, USP22, VAMP2, VPS13D, WDCP, WDTC1, WNT16, XAB2, ZNF79, ZNF93

Decreased expression (99):
ACYP2, ADA2, ADAP2, ANTKMT, AP5S1, ASB6, BCL2L2, BTBD18, C1QTNF3, CCDC25, CDKN2D, CEP70, COL9A2, CTNNBIP1, CWF19L1, CZIB, DDX54, DEAF1, DYNC2H1, DYRK3, EGR2, ENTPD6, EPHB6, ERN2, EXD2,
EXOC2, F8, FCGRT, FCHO1, FLCN, FZD2, GCH1, GSTCD, GTF2I, GUSBP3, HIVEP3, HOOK2, IMPDH1, INF2, INPP4B, INPP5A, IRX5, KANSL1L, KIAA0232, KLHDC4, LIG4, LRRK1, MBTD1, METTL22, METTL25B,
MFHAS1, MICALL2, MINDY1, NDUFAF7, NOL12, NPDC1, NUDT2, P2RX5, PALS2, PARG, PARPBP, PEX1, PLA2G15, POLM, PRKAR2B, PTCD1, QPRT, RABEPK, RFTN1, RFX7, RHBDF2, RIPK1, RPL39L, RPS6KC1, SAMD9,
SGMS1, SHPK, SIDT1, SLC15A3, SLC2A6, SNRPC, SPA17, TAF15, TLCD3A, TMBIM1, TMEM134, TMEM209, TRAPPC14, TRHDE, TRIM25, TXLNG, UBE2L6, UBQLN4, UGGT1, VPS54, XPO4, ZNF141, ZNF223, ZNF747

Gene list: lysergol-1325
